Gene set: CRCGN009_HEPG2_24H:E16
Species: Homo sapiens
Database: Harmonizome dataset Carcinogenome Chemical Perturbation Carcinogenicity Signatures
Description: clotrimazole 2.57 um perturbation at 24 h in HEPG2 (Carcinogenome)
Set type: small molecule perturbation
Association: gene-small molecule perturbation associations by differential expression of gene following small molecule perturbation
Measurement: gene expression by L1000 assay

Increased expression (22):
INPP4B SQOR ABHD6 LCN2 LPAR2 KIFBP NUDT9 UBQLN2 HERC6 ABCC5 CIAO3 ADGRE5 BIRC2 KLHL9 TIAM1 TIMM22 PFKL GATA2 RXYLT1 PEX11A PLSCR1 MAPKAPK5

Decreased expression (18):
HERPUD1, OXA1L, COG2, TARBP1, TRIB3, LDHD, PEG10, CASP7, HSPB1, ITGAE, MRPS16, YME1L1, PKIG, ZW10, GNAS, TLR4, RAI14, PLA2G15
